# MAP3K8 KO MOUSE GSE48338 SAMPLE 3019

Organism: Mus musculus
Source: KEA3, kinase perturbations GEO library
Content: genes that change after a single kinase is perturbed (GEO study)

Genes (356):
Gvin5 Insl6 Ccna2 Uaca Emx2 Aamdc Chlsn Ear2 Ccdc61 Zfp697 9430027B09Rik Cdca8 Oit3 Nenf H2bc22 Tmeff1 Selplg Inafm1 Ropn1l Clasrp Glrp1 Dusp9 Slc16a3 Mthfsd Rasgrp4
Lrit2 C030013E06Rik Tmcc2 Pcp4l1 Ccnb2 Gadd45b Rgcc Cxcl14 A630072M18Rik Galnt9 Mgll Plod2 Ano8 Fdx1 Slc45a3 Trp53i13 Shcbp1 Stac2 3110035G12Rik Ankrd37 Wfs1 Myc Cyth2 Gm3579 Prc1
Cenph Zfp7 Cylc1 Pla2g5 Eps8 Saa3 Eid2 Ccr1 Hilpda 4933416E03Rik Ramp1 Ube2t Zfp324 Cyp2r1 Galnt12 Selenom Haus5 Vsig4 Phlda1 LOC100505067 Ninl Amacr Speg Cks1b Aurkb
Fdxr Lgals4 Arf5 Nptx1 H3c15 Gltp Ppbp Uchl1 Mmp19 Impact Rrm2 Nme4 Nt5dc2 H3c3 Galc Rab4a Cxcl1 Cks2 1700123K08Rik Plau Padi4 Nkapl Pebp1 Agap3 Gpx7
Cd24a Fabp7 Omt2a Vwf Igf2bp3 Mfge8 BC051142 Pcbp4 Egr2 Crlf2 Mdc1 Nudt8 Hspa1b 2610008E11Rik H4c2 Kit Ckap2 Slc22a4 Cxcl2 Stk11ip 4930488B22Rik Birc5 Slc25a31 Hacd1 B3gnt3
Xylt2 Xrcc5 Mamdc2 Phlda3 Ydjc Spred3 Pdpn 9230114K14Rik Efcab7 Arpin Zc3h18 Sema3c Epop Olfm1 Bex1 Junb P2ry1 Tektl1 Guca1b Ankrd66 Slc68a1 Hmg20b Bmyc Ssbp4 Gm11545
Tubb6 Asb4 Tspan5 Alkbh6 Tram1l1 Rhoc Fgfr1 Depdc1a Met Cdk6 Rhov Nap1l2 Bst1 Cenpa Ifi27l2a Cep192 Mbd3 Klc4 Nuf2 Smc2os Pyurf Mrps12 9130002K18Rik Rad51ap1 Rpl39l
Igf2bp2 2900076A07Rik Mybl1 Ada Khsrp Pdgfb 4732440D04Rik Gmpr Cpt1c Lsm2 Dusp4 Rtl8c Riok3 Junos Tle1 L1cam Il1rn Lipt2 Tmem178 Cacna1a Clec1b Bach2 Cul7 Npas4 Wtip
Cby2 Chchd6 Itgax Tsku Vcam1 Epb41l3 Ak8 Josd2 Cpeb1 Comtd1 Tlcd3a Mocs1 4933430I17Rik Cfl2 2810408M09RIK Dhx34 Gtf2h4 F7 Ehd1 Cadps Tjp3 Tmem82 Gipc1 Galk1 Gpr31b
2210411A11Rik Tmem202 A130012E19Rik Klf2 Tacc2 Col18a1 Dner Sgms1os1 Cenpq Plpp3 Gadd45g 4930564C03Rik Hspa1a Ube2c Pacrg Poli Bdh1 Ctsk Exosc1 Ppic Pot1b SIGLEC5 Fmnl3 Nfya Dagla
Zfp593 Arl3 Cdc25c Cmbl Rras2 Plk1 Pla2g2e Fkbp9 Rab26os Ttc8 Krt20 Gdf3 Htr2b Rasgef1a Procr Rras 1700060J05Rik 1110018N20Rik AI662175 Cdk1 Stbd1 Slamf8 Cd5l Angptl3 Dctd
Kif22 Gzmc Tmem120a Alkbh7 Alg6 C1ra Fbxo32 Mmp13 Pkdcc Spsb4 Pou4f3 Zfp235 Cd55 Arhgap10 Misp3 Vegfc Csprs Sel1l3 Cdk5rap1 C5ar1 Tubb2b Eno2 Klra15 Adamts1 Lrrc73
Pdgfa Hyal2 Ica1 Esco1 Dcstamp Ctxn3 Spaca9 Tbc1d2 Fgf13 Npy Map3k8 Cdk20 Ubald1 Dcaf4 Wdr83 Pfn2 Tmem26 Gstm2 Ear12 Lancl2 4930515G01Rik Vegfa Sfxn2 Pla2g12a Apoc2
Pex39 Haus6 Ear3 Zfp932 Tusc1 Cdkn3 Flrt3 Lcmt1 Ppp5c Gpr68 Plaur Pparg Ccnb1 Cd59a Melk Matk Gins1 H2ax Pkp2 Gpc1 Rnf126 Kcnn4 Marcksl1 Ipp 9130008F23Rik
Nnt Lcn2 Dglucy Tmsb10 Il17rd Ca2
